Gene set: Rapamycin_Hs 766T
Species: Homo sapiens
Database: Harmonizome dataset Tahoe Therapeutics Tahoe 100M Perturbation Atlas
Description: Rapamycin perturbation in Hs 766T cell line (Tahoe Therapeutics)
Set type: drug perturbation
Association: gene-drug perturbation associations by differential expression of gene following drug perturbation
Measurement: gene expression by RNA-seq

Increased expression (100):
FLNB, DOCK5, KRT17, GRB10, CD44, PODXL, PLEC, ITCH, ITGA2, NRIP1, ESYT2, ZC3HAV1, RERE, PHLDB2, ITGA6, RAI14, PTK2, APP, AOPEP, LAMC1, RAB22A, NAV2, FRMD6, TRIO, CDKN2A,
MINDY2, ITGBL1, SQLE, IGFBP6, RICTOR, FNIP1, EZR, EGFR, CANX, IFIT2, ITSN1, ASAP2, GPRC5A, MKLN1, MYOF, FNDC3A, NCOA3, HSPA5, NAMPT, CALU, NR3C1, EEF2, HDLBP, HSP90B1, ASAP1,
SCD, ETS1, TSC22D1, B4GALT5, ARFGEF2, AFAP1, MYH9, WASF2, LYST, UBE2H, MEF2A, TTC3, BCL2L1, KMT2C, KDM7A, CRIM1, FOXO1, CTNNA1, GOLGA4, KRT6A, ACSL3, SEC31A, DLG1, ARHGEF28, IGF2,
ARHGAP29, NFAT5, OSBPL3, ZEB1, BCAR3, GARS1, AMOTL1, MACF1, LMO7, PAN3, CUL4B, OGT, ADAM10, NRG1, RBM39, DHRS3, ITGB4, ARHGAP21, HIVEP2, KRT14, ANXA2, MPRIP, CPEB2, OSBPL6, NHS

Decreased expression (100):
IL1RAPL1, TPT1, MT2A, HIVEP3, B2M, DPYD, RPLP2, CD55, IFITM1, RPS24, HLA-B, RPS19, RPS21, RPLP1, IFITM3, FTL, INTS6, RPS12, RIGI, RAD51B, GAPDH, STAT1, RPL37, KLF5, GBE1,
MAML2, RPS8, RPS3, IFI44L, TM4SF1, RPL37A, HNRNPA2B1, HSP90AA1, RPS6, EGR1, ACTN4, CRACDL, IFI27, RPS13, YWHAB, IFI6, NDRG1, RPL11, RPL9, ZMYND8, RPL31, IFI44, KIAA1217, SMYD3, RPL19,
RPL34, PDE4D, HELZ2, SULF1, RPL30, ATP1B1, CSMD2, RPS23, RPS29, ACTG1, RPL23, VCL, RPS14, RALY, FN1, SOX5, ATP5F1E, WSB1, PLSCR1, RPL35A, RPL12, RPS25, MSN, KCNMA1, ABI3BP,
LRP1B, DOK5, RPL36, RAB7A, RPL35, LRRFIP1, CAV1, PCDH9, RPL27A, FAF1, FRMD4B, EFNA5, EIF2AK2, RPL5, DIAPH3, RPS27, PPDPF, MTAP, RPL36A, RPL28, RRBP1, RRM2, TMSB4X, S100A2, ANGPTL4
